# CPC002 HCC515 6H-kenpaullone-10.0

Organism: Homo sapiens
Source: Enrichr library LINCS L1000 Chem Pert
Set type: genes differentially expressed after treatment with a drug or compound
Resource: https://clue.io/

Up-regulated or higher (26):
- ADCY2 (adenylate cyclase 2)
- AKR1C3 (aldo-keto reductase family 1 member C3)
- AMACR (alpha-methylacyl-CoA racemase)
- AMDHD2 (amidohydrolase domain containing 2)
- APMAP (adipocyte plasma membrane associated protein)
- ATG9A (autophagy related 9A)
- BAG4 (BAG cochaperone 4)
- BTC (betacellulin)
- CAPN6 (calpain 6)
- CDC14B (cell division cycle 14B)
- CDC40 (cell division cycle 40)
- CENPS (centromere protein S)
- COPZ2 (coat protein complex I subunit zeta 2)
- CREB3L1 (cAMP responsive element binding protein 3 like 1)
- CTRB2 (chymotrypsinogen B2)
- ENPP1 (ectonucleotide pyrophosphatase/phosphodiesterase 1)
- FAM149B1 (family with sequence similarity 149 member B1)
- FAM234B (family with sequence similarity 234 member B)
- FBLN2 (fibulin 2)
- FPGS (folylpolyglutamate synthase)
- HNRNPH2 (heterogeneous nuclear ribonucleoprotein H2)
- KIAA0753 (KIAA0753)
- NIT1 (nitrilase 1)
- RAD51C (RAD51 paralog C)
- REX1BD (required for excision 1-B domain containing)
- SH3BP5 (SH3 domain binding protein 5)

Down-regulated or lower (45):
ACO2 ADD3 AGK AKAP13 ALDH9A1 ALDOA ANK1 ATAD2 ATP2C1 ATP6V1C1 ATP8B2 BTRC CA4 CCDC30 CEACAM5 CLEC11A CLEC1B CMAS COA1 COQ6 CYTH2 DENR DKFZP434A062 DNASE2 DTX2
EYA2 FDFT1 FZD2 GLRX GTF2E2 H2BC8 HDAC6 HOXB8 IFNA14 KDR NR3C1 POLD4 PPP1CA PPP2R5A PRAF2 RAC2 RRN3 SLC27A3 WASF3 ZRSR2
